Organism: Homo sapiens
Source: CM4AI KOLF21J CRISPRi Gene Perturbation Atlas, Harmonizome

Up-regulated genes (202):
ACER1, ADAM2, ADAM33, ADCY4, AKR7L, AMBP, ANKRD2, ANKRD55, ATP2B3, AWAT2, BHLHA9, BHLHE22, BLK, BRK1, C16orf78, C1QL3, C1QTNF9B, CALHM4, CAMKK2, CAPG, CAVIN4, CCDC97, CCNE2, CD22, CD8B,
CENPI, CFAP276, CFAP74, CGA, CHAT, CHST14, CLCA1, CLEC19A, CLEC6A, CLEC7A, CNGB3, COPB1, COX7B2, CRYBA1, CTAGE4, CTRC, CYP21A2, CYP3A4, DERPC, DIO3, DRC11L, DSG3, DUS1L, ECD, ECI2,
EDN3, ELFN2, EMILIN3, EMP1, ENTPD3, EOMES, F2, FAM177B, FAM240A, FAM3D, FAM9B, FETUB, FHIT, FNDC9, FOXR1, FOXS1, GADL1, GATA2, GBP7, GBX1, GCN1, GDF7, GLRA3, GNGT2, GPAT3,
GPR20, GPS2, GPX6, HEBP1, HIGD2B, HK3, HLX, HRG, HTD2, ICAM2, IDH2, IGFL2, IL11, IL17B, IL1R2, IL36R, ITIH6, KAT5, KCNA5, KIF2B, KLHL18, KLHL35, KLK9, KLRF2, KRTAP5-11,
LAMP5, LAMTOR4, LMX1A, LOC122526780, LRRC71, LRRCC1, LSM11, MC5R, MGAT4D, MPO, MS4A6E, MSX2, MYH4, NDUFAF1, NDUFS2, NPIPA9, NRN1, NUTM2A, NXPH4, NYX, OAS1, OC90, OR52A5, OR5A1, OR5A2,
OR8D4, OTOP3, PDK4, PFN4, PGA4, PM20D1, PPP1R14D, PPP1R27, PRB1, PRG2, PRKCA, PRPF31, PRR35, PRSS27, PTH2, RAB15, RANBP10, RASAL3, RBFA, REN, RHEX, RMDN3, ROBO4, ROPN1, RRBP1,
RSPO1, S1PR3, SCGB3A2, SCN10A, SCN2B, SDSL, SERPINA6, SERPIND1, SH2D1B, SH3TC1, SIDT1, SLC22A24, SLC49A3, SLC5A1, SLC5A7, SLC6A20, SLFNL1, SLITRK3, SMIM45, SPAG7, SPAG8, SPATA21, SPINK14, SPRR1B, SUN3,
SV2C, TAMALIN, TCN1, TEX35, TFAP2D, TMEM121, TMEM132C, TMEM176B, TMPRSS3, TMT1B, TSHZ1, TSPAN33, UBA7, UGT2B4, VAMP1, VAX2, VSIG10, VSIG10L, WDR17, WFDC9, WNT9B, WT1, YPEL4, ZCCHC12, ZNF560,
ZNF593OS, ZNF707

Silenced gene: C11orf86
